BD-78-MJ16_0.1uM
Homo sapiens, Harmonizome dataset NIBR DRUG-seq U2OS MoA Box Gene Expression Profiles

Dose=0.1uM, Adenosine Phosphate, AMPK activator;nucleotide targeting PRKAG1, FBP2, PRKAG2, PRKAG3 (Novartis, 6083)

Link: https://pubchem.ncbi.nlm.nih.gov/compound/6083
Set type: drug perturbation
Association: gene-drug perturbation associations by differential expression of gene following drug perturbation
Measurement: gene expression by RNA-seq

Increased expression (3):
MYL6, TRAP1, RPLP1
